Organism: Homo sapiens
Source: Enrichr library LINCS L1000 Chem Pert Consensus Sigs
Set type: genes differentially expressed after treatment with a drug or compound
Resource: https://maayanlab.cloud/sigcom-lincs/#/Download

Up-regulated or higher (246):
ZFP36L1, CBX1, POLR2I, MCM5, CRISP3, PRAME, TENT5A, CD1A, CNP, CFAP298, PKM, MARCKSL1, HMG20B, CANT1, MAGEA12, CD44, MAF, ODC1, SORD, CCNB2, SNX13, TMEM158, TNIK, ARNT2, CCT7,
CRKL, MCM7, FPGS, ESRP2, WWOX, STEAP3, CCNF, PDE8B, GINS2, CCNB1, LYST, ACO1, PLK1, PDE4B, SCD5, VOPP1, NFE2L3, ZBTB18, IGF2BP3, KIF20A, MTHFD1, SPOCK1, SHROOM2, PCLO, GDI2,
NUAK1, SLC1A3, SLC5A6, ZIC1, TBC1D1, CHST2, CDKN1C, FOXM1, UCP2, PPP3CA, USP13, CAPNS1, GRIA2, ALDH6A1, CLDN8, EPB41L4B, HK2, TRMT5, FERMT2, HOMER2, KMO, CENPF, KYNU, ZMIZ1, CHI3L2,
LMNB1, PLA2G4A, HPN, CENPU, RCAN1, FAM149A, DKK1, GALNT7, MAGEA6, NELFB, AQP3, ZWINT, FARP1, SETBP1, TESK1, GRB14, HOXA10, SLC37A4, SLC29A1, DGKD, SOX9, GALNT12, MAP7, KCNJ16, PDGFC,
STMN1, ATOX1, GFPT2, SET, MAN1C1, TPI1, TADA3, LTF, TSPAN4, CKB, PEBP1, NACC2, IGFBP5, PPP1R1A, POLD2, SSX1, CCNA2, CDC45, NFATC3, FAM53B, COPS7A, SMARCA1, MBTPS1, P2RY13, MCM2,
APMAP, CRLF1, GRWD1, MRPL40, CRELD2, SF3B3, GPI, HMMR, CTBP2, TFDP2, CST7, HLA-DMB, HMGB2, MMP12, CNPY3, RRM2, MLPH, NTRK2, PRKACB, MAN2A1, RIN2, DNAJA1, LMNB2, CD14, GGA1,
PER3, PIK3CB, GNAS, ENO2, MAGEA3, TNFSF13, EPHX2, EIF3B, TGFB1, FARSA, CASP9, CXCL9, GYG1, TNC, ANXA6, UBE2C, TBL1X, GOT2, TYMS, SORBS2, MCM6, PHF10, ECHS1, HSD11B2, CD74,
TUBB4B, CA8, SERBP1, CISD1, BIRC5, ATP6V0E2, PLOD2, NVL, FKBP4, EDF1, MAP3K5, NUSAP1, PDE9A, NR4A2, CCDC86, HSPA4, SH3BP4, SERPINI1, PPM1H, RALB, PSMD7, PXN, RAMP1, PLPP3, DDAH1,
SLC39A14, FBXL12, PGAM1, CTPS1, APOBEC3B, MAGEB2, PFKL, RBM47, UNG, PPOX, EGF, CTNND2, PFKP, PLTP, HOXB7, IGSF3, BRD3, PSMB7, BUB1, SMC2, NRN1, RHOBTB3, ZNF281, SEPHS1, GREM1,
SLC6A8, DGCR2, SMARCA2, PTGER3, TOP2A, PIP, CSGALNACT1, MRPS2, AP2M1, SLC4A4, LIF, KIF4A, CLTA, NUDC, NCAM1, STC1, PDP1, ATXN10, WFDC1, AKAP12, PRIM1

Down-regulated or lower (243):
ABCA8 ABCB1 ABLIM1 ADAMTS1 ADGRG2 ADGRL2 ADIRF AKR1B10 AKR1C1 AKR1C2 AKR1C3 ALDH1A1 ALOX15B ANPEP ANXA1 APOA1 APOB AQP1 AREG ARMCX1 ASS1 ATP2B1 BCAT1 BEX1 BEX4
C1D CAMLG CASP1 CASP10 CASP8 CD300A CD36 CD52 CD69 CELF2 CHI3L1 CIAO3 CLEC3B CLIC5 COG7 CRABP2 CRCT1 CRIPT CRYBG1 CSTA CTSD DCK DDIT3 DDIT4 DHRS2
DLK1 DNAJB14 DPP4 DSC3 DSG3 DSP DUOX1 DUSP11 E2F2 EAPP ECM1 EIF1 EIF5A EMP2 ESR1 ETNK1 EVI2A EXT1 F2R F2RL1 FABP4 FABP5 FCGRT FGFBP1 FKBP1B
FLG FLI1 FN1 FRMD4B FZD6 GAB2 GABRP GAS1 GAS6 GIMAP4 GJA1 GOLGA8A GOLT1B GPX1 GPX7 GSTA4 GSTP1 HACD2 HBB HERC6 HIGD1A HMOX1 HOPX HOXB2 HPGD
HPS5 HPSE HTRA1 ICAM2 IDS IFI27 IFI44 IFIT3 IFNGR1 IGFBP6 IL18 ITGBL1 ITPR3 JAM3 JMJD1C KLF10 KLHL24 KLK10 KLK11 KLK5 KLK6 KLK7 KLK8 KRCC1 KRT14
KRT15 KRT16 KRT5 KRT6B KRT8 LAMP3 LDOC1 LGALS4 LPL LRRC37A3 LSM5 MATN2 MCL1 MCOLN1 MDFIC MFAP5 MRC2 MSLN MT1E MTERF3 MYH10 MYO5A N4BP1 NETO2 NID2
NNMT NPIPB3 NPTX2 NR2C1 NSG1 NYNRIN PEG3 PELI1 PENK PERP PHLDA1 PIEZO2 PIK3C2A PKP3 PLEKHM1 PLS3 PLSCR3 PMAIP1 PPBP PPL PPM1B PPP1R15A PTGIS PTX3 RAB11FIP1
RABGGTB RAPGEF5 RBM3 RBM34 RECK RGS2 RIOK3 RLF RTP4 S100A14 SCG5 SCP2 SEC23A SERPINB1 SERPINB2 SERPINE2 SFN SFRP1 SFTPC SLC30A1 SLC38A1 SLIT2 SLPI SNX7 SOS1
SP100 SPON1 SPON2 SPRR2B SST STK10 SULT1A1 SYNM TAGLN TGM1 THBS1 THBS2 TLE4 TM4SF1 TM4SF4 TMEM100 TMEM14A TNNT1 TOMM20 TP53I3 TPBG TPD52 TRAM1 TRIM22 TUBB2A
TUBB6 TXNIP UPP1 USP7 VAMP8 VDAC1 VPS4B VWF XYLT1 YPEL5 ZBED2 ZNF277 ZNF329 ZNF586 ZNF587 ZNF91 ZNHIT3 ZSCAN18

Gene list: Ozagrel
